# RARA

Organism: Homo sapiens
Source: Harmonizome dataset LINCS L1000 CMAP CRISPR Knockout Consensus Signatures
Set type: gene perturbation
Association: gene-gene associations by differential expression of gene A following perturbation of gene B
Measurement: gene expression by L1000 assay

retinoic acid receptor, alpha. This gene represents a nuclear retinoic acid receptor. The encoded protein, retinoic acid receptor alpha, regulates transcription in a ligand-dependent manner. This gene has been implicated in regulation of development, differentiation, apoptosis, granulopoeisis, and transcription of clock genes. Translocations between this locus and several other loci have been associated with acute promyelocytic leukemia. Alternatively spliced transcript variants have been found for this locus.[provided by RefSeq, Sep 2010] (NCBI Entrez Gene Database, 5914)

Increased expression (250):
JMJD6, LCN2, EGR1, GBP1, TNFSF10, CHI3L1, IFI6, IFI27, LTF, LGALS3BP, IFI44L, IFIT1, CXCL10, CXCL8, CXCL11, SCG5, PUF60, IFIT3, KYNU, MT1X, IFI44, IFRD2, GLOD4, ELANE, SLPI,
S100A8, HERC6, MS4A3, IFI16, IKBKE, PLAUR, MX1, CNOT4, S100A9, JCHAIN, STAT1, CYBB, GBP2, PSMB9, HSPH1, MT1G, SCPEP1, EGR2, BST2, ALOX5AP, PGGHG, GPRC5A, ALOX5, CFB, RSAD2,
TCN1, MT1HL1, MT2A, MT1H, PCDH9, CHP1, PI3, PLAAT4, PDZK1IP1, ISG20, XAF1, KLK6, IL15, PITX3, ATF3, BHLHE41, PRKCA, BIK, C1S, CXCL13, PTGER4, BTN3A3, UBE2L6, CFI, IRS2,
KRT14, S100A12, FOSL2, MT1E, C1QB, CSRP1, NLRP2, CXCL9, GLIPR1, POU2AF1, SAMSN1, RGS4, SLC12A2, AZGP1, CTSS, PLEKHB1, GSPT2, MET, SLCO1B3, CSTA, INAVA, MNDA, CASP10, SP110, TRIM22,
C3, ALCAM, PNMA2, AZU1, TNFSF13, C1R, PARP12, IL18, ZEB2, FN1, FEZ1, CA2, EGR3, GFPT2, SLC7A7, AIM2, MAFB, RIN2, CLC, KLK5, PSMB8, PXDN, KRT7, HBEGF, KRT5,
SLC2A5, KLK10, DEFA4, SLC4A4, MAP4K4, IRF9, REEP5, SUPV3L1, WT1, CXCL6, SERPINB1, PSAP, OLFM4, IL32, IFIT5, PRTN3, DDX60, MXRA7, KLF2, SPTBN1, LPAR6, NCF4, GRN, TAP1, CEACAM8,
EIF5A, SP140L, CAPN2, NTRK2, CD69, RAB29, TARP, DOCK10, FXYD5, MCL1, IRF7, GGT1, SPOCK2, VCAM1, GPX1, AKR1B10, KRT15, ZMPSTE24, EFEMP1, MSLN, ELF1, CTSG, RNASE2, OAS2, SOX11,
CXCL1, CRYAB, MMP7, DUSP2, FCGBP, GNAS, S100P, FOLR1, TNFRSF10B, MBOAT2, COL9A2, TNFRSF12A, ISLR, GFAP, VPREB1, PRG2, DPYD, TRIB2, MT1F, ADI1, CX3CR1, ITGB4, OPTN, CTSB, TRIP6,
GAS1, SAMD9, TADA2A, C1QA, IGFBP6, MICB, RIGI, ID4, HSPA6, CLEC5A, GPR65, RCBTB2, LXN, PFKFB3, TMEM255A, NVL, IL7R, PADI2, ID3, CHST11, FUT8, MINPP1, THBS2, F3, RIOK3,
DCHS1, ZC3H12A, ANXA1, TNFAIP2, TRIM29, NCF1C, DNAJB4, RAPGEF2, LIPG, BBOX1, SP100, INHBA, NACC2, LYPD1, PLBD1, AKAP12, IGLL1, TPK1, DNAJB1, CH25H, SLC16A4, PTPRD, PMP2, C1orf54, ITPRID2

Decreased expression (250):
GAPDH, USP7, ACAT2, NFATC3, OLFM1, DLK1, DKK1, CXCL14, MECOM, TMSB15A, PTK2, TFF3, ASRGL1, POLG2, MAPK13, SDC2, CPE, HOPX, SLC26A2, NTS, IMPA2, SMARCA1, GPC3, ACTA2, FASN,
NQO2, BEX1, EPCAM, NFKBIE, SEPTIN10, ENPP2, FKBP1B, CYP26B1, AKR1C3, HPGD, GULP1, SELENOP, TCEAL9, KLHL23, RAB25, DEK, ALDH1A2, INA, WFDC1, ARHGAP29, RAPSN, UPK1B, HS3ST2, PEG3, CEP43,
PITPNC1, BCL11A, CGA, PPARG, IGFBP5, DDHD2, FHL1, GLO1, CIT, ARMCX2, INPP5A, FABP4, SF3B5, WIF1, GALNT11, TGFBR3, CDKN3, ACSL5, PLCB1, CARMIL1, EMX2, PROM1, ZBED1, KIF20A, GMDS,
HADHA, IRS1, OTUD3, CENPX, PDLIM1, CTNNBIP1, UQCRC2, FST, SLC35G2, PEG10, LYVE1, TSPYL5, VPS35, FUBP1, CHKB, THBS4, VKORC1, CXADR, INSM1, SLC16A6, SFTPC, CRH, HEBP2, SNAP25, CD99,
MYH11, MRTFB, SLC12A7, RAD51AP1, PKP4, RMI1, EMP2, SH3BP4, SLC2A4RG, ASPH, SPARCL1, GFOD3P, FARP1, STK39, RAB40B, SPC25, ANP32E, CD36, HMGB3, TIMP3, MYBL1, SLC25A6, NTAN1, PPP2R5C, REV3L,
TMEM204, TBX3, ARPC2, SPAG16, CHGA, ASCL1, HNRNPA3, ARHGEF40, THAP12, METTL5, DYNLL1, COPS4, SHROOM2, ACYP1, FOXF1, PHACTR2, LDHA, ATP2B2, ESR1, P4HB, UNC13B, ADGRA3, GNAI1, RELN, DNMT3B,
SFTPA2, CEP15, TOM1L1, PHTF2, EPS8, CHN2, ESRP2, SCML2, RTN2, ASPN, SLC25A1, MEIS1, HSDL2, CD248, C1orf115, HIC2, HAL, PAFAH1B3, RDH11, HOXC10, CRMP1, NCKAP1, RNASEH2A, MYO1D, NELL1,
ECT2, ENO1, FGFR3, SCD5, ITGB3BP, TRAPPC2L, RAMP1, CPA3, WSB2, VDAC3, ISYNA1, LILRA4, NDUFB6, PCLO, CDH11, GSTM3, PMCH, PAQR4, TWIST1, CHRNA3, LGALS1, PTCH1, IL17RB, APIP, HBB,
COL18A1, DHDDS, CDCA3, XYLT1, CAMKK2, PLPP1, SCGN, YEATS4, ECI2, PRDX2, RPL29, SETD3, MAN1A1, PLA1A, ZNF443, LIG1, HELLS, TESC, C1orf174, HS3ST1, BIRC5, MLF1, EVA1B, NME4, RNGTT,
USP13, ADCY2, AGR2, MBL2, ALDH3A2, ENTPD3, MTCL1, SKP2, CCNG1, PLIN2, TXNIP, ATP8A1, DCTPP1, TMEM168, EGLN3, SLC47A1, CSTB, CACNA2D2, MARK1, CARD8, MAOA, MGP, C14orf132, ADK, DLG1

Link: https://ncbi.nlm.nih.gov/gene/5914
